DPRX
Homo sapiens, Harmonizome dataset CM4AI KOLF21J CRISPRi Gene Perturbation Atlas

Set type: gene perturbation
Association: gene-gene perturbation associations by differential expression of gene A following perturbation of gene B
Measurement: gene expression by RNA-seq

Increased expression (324):
OR2A5, CELA3B, SLC35G6, TNNI2, HORMAD1, CRISP1, PEAR1, SIRPB2, NRAP, C8orf48, PDZD9, SLC25A41, DUSP10, PERM1, GJB5, BTC, RXFP2, LOC390937, SLC22A16, P2RY2, OVGP1, SRL, XPNPEP2, HMGCLL1, CST11,
SELPLG, ENAM, ASB15, CARD16, CHRNG, GPR55, UCP3, MTTP, KCNJ1, FOXJ1, SPINK14, BRICD5, B3GNT8, BFSP2, TRPC5OS, BMP3, HLA-DPA1, SP6, GYS2, NMUR2, RTP3, GAD2, NWD2, S100A1, TCP11,
PAX6, CSMD3, GPR22, FAM221B, ADGB, BIRC3, CA7, MGARP, MROH2B, OCM2, CRH, F9, DLX4, CCDC38, FAM9B, FOXD1, LRTM3, MYOCOS, CFAP65, H1-6, GNGT2, HBG1, OPRM1, CCER2, CXCL13,
AHNAK2, TCERG1L, ASB11, C1QTNF9B, ABCC12, TMPRSS6, RTL9, VXN, COXFA4L3, CATSPERT, FAM90A12, ANKRD42-DT, NPIPA6, LOC124906010, SMIM45, AKAIN1, H3C3, CPHXL, MAJIN, H2BW2, ODAPH, FREY1, NEURL3, IQCF1, GC,
EXOC3L1, TMEM179, SLC45A2, AWAT2, NPIPB9, UROC1, LIX1, CLEC3A, EDAR, TEX101, IRF5, CCDC13, PTPRQ, RHOXF2, PGLYRP2, MTMR11, TSPAN8, TSPAN1, SPATA22, LY6H, ARL14EPL, GATA4, MSGN1, TUBA4B, LGSN,
GDF6, SHC4, OR2D2, IL7R, OOSP1, PRB2, CPZ, GCOM1, ANKRD63, PTGIR, TMEM207, PSKH2, CGB7, PCDHGA4, PCDHGA2, HCLS1, RUMY3, ISL2, IL19, P2RX2, P2RX3, CTAGE9, IGIP, SLC40A1, CLEC7A,
NGB, CXCR5, PCDHGB4, PCDHGB1, TMEM132E, CUEDC2, OR56A1, KCNA6, GSTT2B, MAMDC4, ADORA3, AQP7, FBXO47, FAM135B, PTPN20, HLA-G, PLA2G2C, PLA2G2A, KCNA7, IL26, ARHGAP40, LAMB4, TM4SF19, MEPE, C10orf105,
TEX26, TMEM255A, SLC36A2, ITGAM, FAIM2, LGALS12, MORN5, C7orf33, GFRAL, PDCD1LG2, GDPD4, SIGLEC15, IP6K3, NT5C1B, OR4D2, OR4D1, HIGD2B, UBXN10, MOS, LGALS14, ITGA8, ASCL2, ST18, HTR4, C4BPA,
METTL21C, TRAM1L1, TRPM8, PRSS21, CHAD, CHRM4, MT1A, PODN, VPREB3, POPDC2, PADI4, TGM4, FGF9, BPIFC, OR4E2, CYP3A43, TWIST1, SLCO1C1, FAM81B, PLGLB1, CCDC89, PITX3, STMND1, TOPAZ1, SDAD1,
DBH, TUBA8, PHYHIPL, ZSCAN22, ZFR2, SLC30A9, SLC30A1, RANBP9, TP73, CXXC1, THAP4, KCNAB3, APBA3, CALN1, EAF2, FASTK, DOHH, DHFR2, LARP1, KIAA0753, POLR2B, ASMTL, GTPBP1, ALDH2, DCAF1,
ZNF610, NOP14, GALK2, PEMT, PRDM14, SLC24A2, CCNYL1, TMEM186, GSDMB, ARHGEF26, F2R, GLT8D2, PAQR3, MUC3A, AKR1D1, VSTM2B, NID1, HDX, AWAT1, ANO3, RPL3L, SDR42E2, AXDND1, RHOV, CD70,
MPPED1, CACNG2, ACP7, NKRF, PRX, LAD1, NOVA1, NECAB1, PCYT2, RGS19, ATRX, ATP2A1, SCARB1, USP51, DYRK1A, GRPEL1, RECK, HK2, KCTD5, MAP1S, ENOSF1, SORD, ANO10, BORCS7, PLIN2,
FAM229B, RAD17, SNAPIN, PDHA1, TRIM34, PNKP, MAPRE3, NRIP3, C6orf141, PTN, MICAL3, SOX11, AHCYL1, SAT1, PRKCG, MMP21, NME5, NDRG3, LINGO1, IL7, HSD17B8, AK3, SUN1, RFC2

Decreased expression (139):
ATOH7, SLC5A8, TMPRSS11F, FLT3, ECE2, TBX22, SPHK1, KCNK2, WSCD2, RSPH4A, LYSMD1, ABCA12, SSTR1, SAXO2, CUBN, BHLHE40, TRPV2, TNFSF10, GABRA4, KCNH4, PRAP1, FETUB, PDE7B, BATF2, CEBPA,
TRHR, DRC5, PVALEF, ERFE, PATL2, LAT, SAMD7, MYH3, DRD3, FATE1, CAMK2B, KDM7A, STX11, BHLHE41, USP18, POLE, EFNA5, GOLGA6L10, PGM2, EIF4A3, TPH2, AAAS, ALKBH5, INTS6L, RASA4B,
C19orf85, TMEM102, PRCD, FRG1, WNT9A, EIF3C, ZNF681, ALS2CL, MRC2, NAIF1, SCAND3, TMEM191C, TMEM54, FYCO1, NRP1, G3BP2, APOM, SLC33A2, FAM161A, NUDCD1, PIWIL2, SNRPD3, FRMD3, FASTKD1, UGGT2,
SUMO1, NSUN5, FLYWCH1, TDP1, DPPA4, DET1, SLC7A5, NFU1, ALKBH2, SULT1C2, CLPSL1, SELENOO, NAT9, LAMTOR3, WDR25, MAP2K7, CDK11B, ARFGAP2, GALK1, RHEB, PGD, KRABD3, TNFRSF25, STOX2, ACD,
GOLPH3, KRABD4, SKA3, LANCL2, ATP5MG, NARS2, RUVBL1, VWC2, PIBF1, CTNNAL1, LARS1, RPL14, MANBA, MAPKAPK5, TPRG1, LGMN, DHX9, WDR70, CDR2L, MRPS35, SHISA6, UQCRFS1, SCRN1, FUNDC1, MYSM1,
LMF2, MMP26, PTGIS, TRIM16, ZNF672, ACAP1, MASP1, ST8SIA3, NR2F6, EVC, GPR180, NTN1, DNM1L, MAT1A
